LJP005 PC3 24H-mitoxantrone-0.12
Homo sapiens, Enrichr library LINCS L1000 Chem Pert

Set type: genes differentially expressed after treatment with a drug or compound
Resource: https://clue.io/

Up-regulated or higher (39):
- ASPN (asporin)
- CCL20 (C-C motif chemokine ligand 20)
- CD55 (CD55 molecule (Cromer blood group))
- CDKN1A (cyclin dependent kinase inhibitor 1A)
- CEMIP (cell migration inducing hyaluronidase 1)
- CFB (complement factor B)
- CFLAR (CASP8 and FADD like apoptosis regulator)
- CLIC5 (CLIC family member 5)
- CXCL2 (C-X-C motif chemokine ligand 2)
- CXCL8 (C-X-C motif chemokine ligand 8)
- DDIT4 (DNA damage inducible transcript 4)
- DLK1 (delta like non-canonical Notch ligand 1)
- DNAJC12 (DnaJ heat shock protein family (Hsp40) member C12)
- FGG (fibrinogen gamma chain)
- FILIP1L (filamin A interacting protein 1 like)
- IL1R1 (interleukin 1 receptor type 1)
- IL1R2 (interleukin 1 receptor type 2)
- INHBA (inhibin subunit beta A)
- ISG20 (interferon stimulated exonuclease gene 20)
- JAG1 (jagged canonical Notch ligand 1)
- KRT23 (keratin 23)
- MAFF (MAF bZIP transcription factor F)
- MEG3 (maternally expressed 3)
- NVL (nuclear VCP like)
- PAPSS2 (3'-phosphoadenosine 5'-phosphosulfate synthase 2)
- PCLAF (PCNA clamp associated factor)
- PHYH (phytanoyl-CoA 2-hydroxylase)
- PMAIP1 (phorbol-12-myristate-13-acetate-induced protein 1)
- PTGS2 (prostaglandin-endoperoxide synthase 2)
- PTPRO (protein tyrosine phosphatase receptor type O)
- PXDN (peroxidasin)
- S100A8 (S100 calcium binding protein A8)
- SDC2 (syndecan 2)
- SKIC8 (SKI8 subunit of superkiller complex)
- SMC1A (structural maintenance of chromosomes 1A)
- SULF1 (sulfatase 1)
- TNFAIP3 (TNF alpha induced protein 3)
- VCAM1 (vascular cell adhesion molecule 1)
- XIST (X inactive specific transcript)

Down-regulated or lower (41):
- KIF14 (kinesin family member 14)
- APLP2 (amyloid beta precursor like protein 2)
- MET (MET proto-oncogene, receptor tyrosine kinase)
- RPS11 (ribosomal protein S11)
- BUB1 (BUB1 mitotic checkpoint serine/threonine kinase)
- AURKA (aurora kinase A)
- MGLL (monoglyceride lipase)
- APOD (apolipoprotein D)
- ACTB (actin beta)
- CCNF (cyclin F)
- DEPDC1 (DEP domain containing 1)
- HNRNPM (heterogeneous nuclear ribonucleoprotein M)
- TOP2A (DNA topoisomerase II alpha)
- PLBD1 (phospholipase B domain containing 1)
- DLGAP5 (DLG associated protein 5)
- UBE2S (ubiquitin conjugating enzyme E2 S)
- GTSE1 (G2 and S-phase expressed 1)
- DDX3Y (DEAD-box helicase 3 Y-linked)
- KIF20A (kinesin family member 20A)
- CA12 (carbonic anhydrase 12)
- MARCKS (myristoylated alanine rich protein kinase C substrate)
- KRT14 (keratin 14)
- CDKN2C (cyclin dependent kinase inhibitor 2C)
- TUBB2B (tubulin beta 2B class IIb)
- LGALS1 (galectin 1)
- C6orf62 (chromosome 6 open reading frame 62)
- CCND1 (cyclin D1)
- S100B (S100 calcium binding protein B)
- CTSZ (cathepsin Z)
- CDC20 (cell division cycle 20)
- IGF2BP3 (insulin like growth factor 2 mRNA binding protein 3)
- KDM5D (lysine demethylase 5D)
- FSCN1 (fascin actin-bundling protein 1)
- TPBG (trophoblast glycoprotein)
- PSRC1 (proline and serine rich coiled-coil 1)
- CST3 (cystatin C)
- EIF1AY (eukaryotic translation initiation factor 1A Y-linked)
- LYPLA1 (lysophospholipase 1)
- TPD52 (tumor protein D52)
- CCN2 (cellular communication network factor 2)
- S100A2 (S100 calcium binding protein A2)
